Gene set: MCF7 PD98059 10NM 24H
Species: Homo sapiens
Database: Enrichr library Sciplex Drug Perturbation Signatures 2025
Set type: genes differentially expressed after treatment with a drug or compound
Resource: https://jaspar.elixir.no/

Up-regulated or higher (499):
SPIDR, COX6C, SEC24B, R3HDM2, RBM26, TFF1, FEZ2, IQCE, SEC63, DENND1A, ARHGAP24, PIBF1, BABAM2, IARS1, TMPRSS4, PSMB5, PRKCE, TMEM178B, PPP2R2C, CARM1, KDM4C, ZCCHC7, NCAM2, DYRK1A, LRPPRC,
IER3, LMAN2L, WDHD1, TSPAN15, UBE2R2, STAT1, SEZ6L2, SH3BP5, PRR11, HOMER2, CCDC18, STRN3, CNOT6, CDV3, RANBP17, LUC7L3, BAZ1A, RBM4, VPS45, ZFP36L2, KIF20B, SGCG, SETD2, ATP1A4, ABAT,
USP7, ZER1, MAST2, ADAMTS17, PPM1L, SPTBN1, KRIT1, SNX14, RPS3A, KMT2C, MYO5C, ATAD2B, ATP13A3, ERBB4, TTC28, ZNF804B, SLC9A8, SORT1, TBCK, RALGAPA2, KMT2A, SLC9A7, TAF2, HRNR, ZMYND8,
TFRC, TRIO, SRPK2, MAP4K3, PTPRA, LMAN2, SYT1, KANSL1, UBE2G1, PIK3CB, DENND4C, NPRL3, SDK1, SYNPO2, SYNCRIP, PLEKHA7, MAP3K20, MAU2, DSTYK, RPL3, RPL21, EHBP1, SF3B1, MAP2K1, MRTFB,
DPP9, RBMX, GREB1, RPS17, VPS13C, WDR45, KIF16B, FRA10AC1, RAPGEFL1, ITFG1, TASOR2, TMEM131, PLCD3, PRRC2B, PCSK6, RPN2, DIAPH1, AP3B1, DTWD1, PITRM1, NUP160, JAK1, TRAPPC6B, LRP8, SETDB1,
ABHD12, SPPL2A, ZNF106, NUCKS1, RPL8, KYNU, PICALM, PISD, RPRD2, UBE4B, RPN1, KDM5B, TRAPPC9, MED13L, RPS14, NFIB, PSMD1, CYB561, ZNF43, PFN1, FLNB, EPHA4, TIAM2, SF3A3, ZRANB3,
DLGAP5, NLN, TFDP2, ROCK2, CALR, NPDC1, ZNHIT1, TMEM120B, FAM168A, PTK2, USP24, PPP3CB, LRP5, HIF1A, NINL, ATRX, HDAC8, JMJD1C, NUBPL, PPP2R3A, MARCKS, TRPM7, USP8, SFTPA2, ITPR2,
RAB22A, TRIM27, SPTLC2, EEF1A2, FUS, SLC39A6, SERF2, SLC35D4, RALGAPA1, LSM4, H3-3B, ARSG, VOPP1, TGOLN2, PRELID1, SLC7A2, ANP32B, XYLT2, XIAP, TTC14, PSD3, SULF2, POLG2, TNFRSF12A, SMAP1,
HIPK3, KDM3B, FAM193A, CNKSR3, WDPCP, GTF2IRD1, SURF4, UBE2D2, RBM6, ITSN1, TASP1, KANTR, CCDC170, IER5L, GAB2, FAM120A, MYOF, SFMBT2, ASPH, XYLT1, MSL2, PRPF3, DYNC1H1, PYCR3, EEIG2,
EEF1A1, AKAP9, SETD7, RMND5B, KDM5A, GLRA3, OAS3, TMEM64, SEC22A, UBXN2A, BICD1, CLASP2, RPSA, PABPC1, RXRA, TENT4B, UFL1, RPL18, ITM2B, MON2, USP34, GGNBP2, PPFIA1, ZHX2, TRPS1,
SCARB2, GATA3, MAVS, HSP90B1, MB21D2, UNKL, SYT7, GAPVD1, MECOM, GPATCH2, SIVA1, TAOK1, PITPNC1, HERC1, PPP1R12A, RABGAP1L, ELP2, LZIC, GSE1, CPSF7, TAB2, NCAPG2, CELSR2, MSI2, DCAF5,
KDELR1, PXDN, ARMC8, OS9, MED13, ZFYVE26, SYTL2, SCD, PSMA7, DIP2B, SLC30A9, COMMD1, GPHN, IBTK, PARD6B, AMMECR1, ADAR, GALNT11, GGA2, CLNS1A, CTNNA1, SAMD12, CAND1, XBP1, PDSS2,
KIAA0586, TRIM66, SLC38A1, EPB41L1, PTBP3, TSLIG1, DDX56, GANAB, NELL2, TBL1X, CDH18, FAM222B, CLDN4, CALCR, DTNB, MAP2K5, CHD4, TNRC6A, SCAF8, SMG7, PRKCZ, ADAM22, CYRIB, SIN3A, PCLO,
RARA, UBXN4, SCARB1, UVRAG, LARGE1, KCNK6, SLCO3A1, FOXP1, CENATAC, EIF4E, MPP2, SRGAP1, UBR5, RPS24, UBE4A, PRRC2C, RAD23B, ATXN7L1, SCAPER, RPL13A, SEC16A, ZNF398, SLC71A2, MTA3, EIF4G1,
PAN3, TNRC18, USP32, DCAF7, MSH3, CUTA, CALU, SETD5, SLMAP, RAB3GAP2, TMEM87B, MRPL13, ITGB5, WASL, NRP1, ESR1, SEC62, SQLE, MBTD1, ZNF367, GLG1, PPP6R2, DLG1, SLC13A3, MAP4K4,
PSMD2, TMOD3, PRLR, PATJ, TAF7, WDR89, SLX4IP, ATP5F1D, L2HGDH, GEN1, CELSR1, NUP153, NSD2, HEATR6, REEP3, ALMS1, RNF115, PDIA6, LCLAT1, NALF1, NARS2, RPS11, LARS2, GSPT1, COL12A1,
HMGN1, NCKAP5, AQR, CEP128, SEMA3C, AHNAK, ZDHHC20, INTS1, DNM2, FXYD3, PCBP2, CAPRIN1, ADAMTS19, MTCL2, KRT18, CUX1, RPL35, SMIM14, EXOC4, AGPAT3, DNMBP, PBX1, MLEC, ATP5MC2, HMCN1,
CDK5RAP2, EVL, CCDC142, FNBP4, LRP1B, ANKRD28, KRTAP11-1, TRAPPC13, RUFY1, YEATS2, FOCAD, MYO10, WNK1, RPS7, BRIP1, TMX4, ATXN2, INVS, TSC1, DIDO1, NUP210, FARP2, CTSD, XPO1, CNIH1,
WWP1, DDB1, UGCG, FOXO3, CEP192, PIGU, PKN2, VPS13B, BMP7, ITPRID2, MRPL37, XKR6, RLF, ERBIN, FUT8, EPCAM, HNRNPL, CTNNBIP1, MAP3K2, EPB41L5, TMEM263, MLLT3, DNPEP, ACOT7, EPS8,
RBBP7, HS3ST3A1, TIAM1, TOP2A, MAST4, PHACTR4, CMSS1, DSCAM, EMC3, RET, TRAPPC1, SLC44A1, AGR2, THEM4, FAM53B, DOCK6, NOS1AP, KDM1A, CCZ1B, AOPEP, TPT1, KPNA2, UBE2E2, FARS2

Down-regulated or lower (499):
ABR, ACLY, ACTG1, ACTN1, ACTN4, ACTR3, ADCY1, ADGRV1, ADIPOR2, AFF1, AK1, ALG13, ALKBH5, AMOTL2, ANAPC1, ANK3, ANKRD17, ANKS1A, ANKS1B, ANP32A, ANXA2, AP2B1, APBB2, ARFIP1, ARHGAP1,
ARHGAP32, ARHGAP35, ARHGEF11, ARID1B, ARID2, ARL15, ARL8B, ASH1L, ATG7, ATOX1, ATP2A2, ATP2B1, ATP5MC1, ATP6AP1, ATP6V1A, ATXN1, AZIN1, B2M, B4GALT1, BCAS2, BCAS3, BCLAF1, BCR, BLVRB, BMPR1A,
BPTF, BRD4, BRWD1, BTAF1, BTBD1, CACNG4, CADPS2, CAMK1D, CAP1, CAPNS1, CAPZB, CASK, CBFA2T3, CBX5, CCDC14, CCND1, CCNI, CCNT1, CCSER1, CCT7, CD276, CDC42, CDT1, CDYL, CEP15,
CHCHD3, CHEK2, CHFR, CHRNA5, CLASP1, CLIC4, CNOT1, COA7, COP1, COPA, COPE, CORO1B, COX8A, CPA6, CPLANE1, CPSF1, CRIM1, CRIP2, CRK, CSDE1, CTIF, CTNNA3, CTNNB1, CTNND2, CXXC5,
CYBA, DAAM1, DARS1, DCAF1, DCDC2, DDAH1, DDX42, DICER1, DIP2C, DLC1, DLG5, DNAJB1, DNAJC1, DNAJC5, DNM1L, DPP8, DPY19L3, DPY19L4, DPY30, DPYD, DST, DSTN, DTNA, E2F3, E2F6,
ECE1, EIF1, EIF3I, ELOF1, EML3, EMP2, ENO1, EP400, EPB41L2, ESRP1, ETF1, EXOC6B, EXT1, EZR, FAF1, FAM53C, FAU, FBP1, FBXL17, FBXL18, FERMT2, FLNA, FNBP1L, FRYL, GALNT10,
GAN, GAPDH, GATAD2A, GDI2, GEMIN5, GFRA1, GLO1, GNAQ, GNAS, GNGT1, GOLPH3, GPC6, GPRC5A, GRHL2, GRID1, GSK3B, H4C3, HDGFL3, HDHD3, HECTD1, HELZ, HERC2, HIP1, HIVEP2, HMCES,
HMGB1, HNRNPC, HNRNPUL1, HS6ST3, HSP90AA1, HSPA9, HSPB1, HSPD1, HSPH1, HUWE1, IFI27, IFI6, IGF1R, INPP4B, IQGAP1, ITGA3, ITGAV, ITGB1, ITGB6, ITPKC, ITSN2, JUN, JUP, KCTD3, KDM2A,
KDM2B, KDM3A, KIAA1671, KIF1B, KMT2E, KRT19, KRT8, LAMP1, LAMTOR4, LCORL, LDLR, LDOC1, LGALS3, LGALS3BP, LITAF, LLGL2, LOC112694756, LRIG1, LRP11, LRRFIP1, LSR, LUC7L, MAGED2, MALRD1, MAN2A1,
MAP3K1, MAP3K14, MAP3K9, MARCHF6, MBD5, MCL1, MCM10, MDM2, MDM4, MECP2, MED27, MIDEAS, MKI67, MLXIP, MMADHC, MPG, MPHOSPH8, MRPS18B, MRTFA, MYH9, MYL6, MYO1B, MYO1E, NAA16, NAALADL2,
NANS, NAP1L1, NAV1, NBEA, NCOA3, NEDD9, NF2, NFAT5, NHS, NME1, NOCT, NOP58, NPAS3, NPC2, NPNT, NR4A3, NR6A1, NRG3, NT5C2, NUDCD1, OGDH, OSBPL10, OSBPL1A, PA2G4, PALLD,
PAWR, PBX3, PCBP3, PCDHB16, PCSK1N, PDS5B, PEAK1, PER2, PERP, PFDN4, PFKP, PHC3, PIEZO1, PIK3C2A, PIP5K1A, PKM, PLCB1, PLEC, PLEKHG2, PLXDC2, PMEPA1, POLA1, POLR2A, POLR2L, POTEF,
PPCDC, PPL, PPM1D, PPP1R13B, PPP2R5E, PPP4R3B, PRDX5, PRKCA, PSEN1, PSMB1, PSMB7, PSMC5, PSMD6, PTPN12, PTPRG, PTPRK, RAB11FIP3, RAB28, RABIF, RABL6, RAD51B, RANBP9, RANGAP1, RAPGEF1, RAPH1,
RBL1, REV3L, RGS6, RHBDD2, RHBDF2, RHEB, RHOBTB3, RMDN1, RNF103-CHMP3, RNF130, RNF24, RORA, RPAP2, RPL28, RPL29, RPL30, RPL32, RPL37, RPL38, RPL39, RPLP1, RPS15A, RPS21, RPS25, RPS27A,
RPS29, RPS3, RSBN1, RSBN1L, RSRC1, RYBP, S100A10, SACK1B, SAP130, SCAI, SCUBE2, SEC11A, SEC24A, SERINC3, SETX, SGPP1, SH3BGRL, SH3GL1, SHANK2, SHLD2, SIDT1, SIK3, SKA2, SLC19A2, SLC20A2,
SLC25A16, SLC25A25, SLF2, SMAD3, SMARCA2, SMC4, SMG1, SMYD3, SND1, SOS1, SOX4, SPG7, SPICE1, SPINT2, SPTAN1, SQSTM1, SRGAP2B, SRPK1, STAM2, STARD13, STAT3, STK38, STK39, STX5, SUCLG2,
SYAP1, SYCP2, TAC4, TACSTD2, TAF3, TANC2, TAOK3, TAPBP, TBC1D16, TBC1D22A, TBC1D5, TBCA, TBL1XR1, TC2N, TCF7L2, TESK2, TET2, TET3, TGFB2, THOC2, THSD4, TIAL1, TIPARP, TJP1, TLN1,
TMEM165, TMSB10, TMTC2, TNFRSF10B, TNKS2, TOM1L2, TOP1, TOR1AIP2, TP53, TPD52L2, TPI1, TPM1, TPM3, TPM4, TPR, TRA2A, TRIM28, TRIM37, TRIM56, TRIP12, TRIR, TRNT1, TSC22D2, TUBD1, TUFM,
UBB, UBC, UBE2D3, UBL4A, UBR3, UGDH, ULK1, UQCRC1, UQCRQ, USP9X, UTRN, VAV3, VCL, VDAC2, VGLL4, VMP1, VPS28, VPS41, VPS51, VPS72, WAC, WAPL, WBP11, WEE1, WWC1,
WWOX, XRCC5, XRCC6, XXYLT1, YIPF3, YWHAE, YWHAZ, ZBTB10, ZBTB35, ZC3HAV1, ZDHHC7, ZFC3H1, ZFHX3, ZHX3, ZMYM2, ZMYM4, ZNF107, ZNF148, ZNF217, ZNF721, ZNF75D, ZNF789, ZNFX1, ZNRF3
